chlorpropamide-144
Homo sapiens, Enrichr library Old CMAP

Set type: genes differentially expressed after treatment with a drug or compound
Resource: http://www.broadinstitute.org/cmap/

Up-regulated or higher (100):
- ACACA (acetyl-CoA carboxylase alpha)
- ALPK1 (alpha kinase 1)
- ANP32A (acidic nuclear phosphoprotein 32 family member A)
- ARMH3 (armadillo like helical domain containing 3)
- ATG12 (autophagy related 12)
- AXIN1 (axin 1)
- BMP7 (bone morphogenetic protein 7)
- CARS2 (cysteinyl-tRNA synthetase 2, mitochondrial)
- CBR1 (carbonyl reductase 1)
- CCDC22 (CCC complex scaffolding subunit CCDC22)
- CD44 (CD44 molecule (IN blood group))
- CDS1 (CDP-diacylglycerol synthase 1)
- CDYL (chromodomain Y like)
- CHMP4A (charged multivesicular body protein 4A)
- CIC (capicua transcriptional repressor)
- DGUOK (deoxyguanosine kinase)
- ESR1 (estrogen receptor 1)
- EXOC3 (exocyst complex component 3)
- FBXO28 (F-box protein 28)
- FKBP2 (FKBP prolyl isomerase 2)
- FKBP8 (FKBP prolyl isomerase 8)
- FN1 (fibronectin 1)
- FZD3 (frizzled class receptor 3)
- GBA1LP (glucosylceramidase beta 1 like, pseudogene)
- GFER (growth factor, augmenter of liver regeneration)
- GFOD2 (Gfo/Idh/MocA-like oxidoreductase domain containing 2)
- GMIP (GEM interacting protein)
- GOLPH3L (golgi phosphoprotein 3 like)
- GTF2H3 (general transcription factor IIH subunit 3)
- GYPC (glycophorin C (Gerbich blood group))
- H3C8 (H3 clustered histone 8)
- HIGD1A (HIG1 hypoxia inducible domain family member 1A)
- HSPA9 (heat shock protein family A (Hsp70) member 9)
- HTRA2 (HtrA serine peptidase 2)
- IDH3B (isocitrate dehydrogenase (NAD(+)) 3 non-catalytic subunit beta)
- IFT20 (intraflagellar transport 20)
- ITPR3 (inositol 1,4,5-trisphosphate receptor type 3)
- KIF5C (kinesin family member 5C)
- KREMEN2 (kringle containing transmembrane protein 2)
- KRI1 (KRI1 homolog)
- LDAH (lipid droplet associated hydrolase)
- LMF2 (lipase maturation factor 2)
- LRP6 (LDL receptor related protein 6)
- MAP2K4 (mitogen-activated protein kinase kinase 4)
- MIR22HG (MIR22 host gene)
- MRPL34 (mitochondrial ribosomal protein L34)
- MSMO1 (methylsterol monooxygenase 1)
- MT1F (metallothionein 1F)
- MTO1 (mitochondrial tRNA translation optimization 1)
- NCAPH2 (non-SMC condensin II complex subunit H2)
- NIPBL (NIPBL cohesin loading factor)
- NOL8 (nucleolar protein 8)
- NPRL2 (NPR2 like, GATOR1 complex subunit)
- PC (pyruvate carboxylase)
- PCGF1 (polycomb group ring finger 1)
- PCM1 (pericentriolar material 1)
- PGM3 (phosphoglucomutase 3)
- POLR2C (RNA polymerase II subunit C)
- PPIL2 (peptidylprolyl isomerase like 2)
- PPP1R10 (protein phosphatase 1 regulatory subunit 10)
- PPP1R12A (protein phosphatase 1 regulatory subunit 12A)
- PPP1R8 (protein phosphatase 1 regulatory subunit 8)
- PRDX2 (peroxiredoxin 2)
- PRKAR1B (protein kinase cAMP-dependent type I regulatory subunit beta)
- PRKCI (protein kinase C iota)
- PTOV1 (PTOV1 extended AT-hook containing adaptor protein)
- PTPA (protein phosphatase 2 phosphatase activator)
- RAB4B (RAB4B, member RAS oncogene family)
- RAI14 (retinoic acid induced 14)
- RNF13 (ring finger protein 13)
- SAP18 (Sin3A associated protein 18)
- SARAF (store-operated calcium entry associated regulatory factor)
- SEC23B (SEC23 homolog B, COPII component)
- SEC23IP (SEC23 interacting protein)
- SNX4 (sorting nexin 4)
- SRC (SRC proto-oncogene, non-receptor tyrosine kinase)
- SREBF2 (sterol regulatory element binding transcription factor 2)
- SSH3 (slingshot protein phosphatase 3)
- SSR1 (signal sequence receptor subunit 1)
- STK3 (serine/threonine kinase 3)
- SURF2 (surfeit 2)
- TAOK1 (TAO kinase 1)
- TAOK3 (TAO kinase 3)
- TEAD4 (TEA domain transcription factor 4)
- TIMP2 (TIMP metallopeptidase inhibitor 2)
- TMED2 (transmembrane p24 trafficking protein 2)
- TNFRSF21 (TNF receptor superfamily member 21)
- TP53BP1 (tumor protein p53 binding protein 1)
- TRAF2 (TNF receptor associated factor 2)
- TSC22D3 (TSC22 domain family member 3)
- TSSC4 (tumor suppressing subtransferable candidate 4)
- TUBA3C (tubulin alpha 3c)
- USF2 (upstream transcription factor 2, c-fos interacting)
- WASHC3 (WASH complex subunit 3)
- WASL (WASP like actin nucleation promoting factor)
- WDR13 (WD repeat domain 13)
- WDR48 (WD repeat domain 48)
- ZMYND11 (zinc finger MYND-type containing 11)
- ZNF322P1 (zinc finger protein 322 pseudogene 1)
- ZNF576 (zinc finger protein 576)

Down-regulated or lower (100):
ABL2 ACAD10 ADAM15 ADAM23 ADM2 AMT ASIC4 B3GNT3 BARX2 BBOF1 BCL2L14 BPIFA1 BTNL3 C4BPA CA14 CA7 CATSPERZ CAV3 CCNP CCS CEACAM4 CHST10 CLUHP3 CNR2 CYP26A1
CYP27B1 DBR1 DECR2 DRC4 DUSP22 EIF2B3 ERN1 ERN2 FAM153A FAM86C1P FLNC FLVCR2 FMO6P GAST GJD2 GNA12 GP1BA GPRIN2 H2AC18 HTR1B HTR6 IFIT3 INHA KIF20B LIMS2
LOC100129503 LOC100133109 LOC100287025 LOC100288496 LZTR1 MAL MANSC1 MEFV MFSD11 MOB3B MRPL41 MRPL52 MUL1 NCOA6 NCS1 OR1F1 PALM PIGR PIK3R5 PIM2 PLD2 PLXNA3 PPP2R1A PRPH PRRG2
PSAT1 RRP1 SCIN SCN10A SELP SLC36A1 SNIP1 SPEF1 SPRY1 SPX SRPK3 SULT1B1 TARBP1 TFAP4 TFCP2L1 TIMM10 TMPRSS11D TRAPPC14 TRPM2 TSC22D4 UBE2L6 YWHAH-AS1 ZFHX2 ZNF552 ZNF747
